BD-70-PH02_0.01uM
Homo sapiens, Harmonizome dataset NIBR DRUG-seq U2OS MoA Box Gene Expression Profiles

Dose=0.01uM (Novartis)

Set type: drug perturbation
Association: gene-drug perturbation associations by differential expression of gene following drug perturbation
Measurement: gene expression by RNA-seq

Increased expression (8):
ARHGEF39, MCM4, PLCB3, RHOG, PPDPF, GAPDH, TRIM56, PHPT1

Decreased expression (2):
U2SURP, SMIM19
